CPC004 VCAP 6H-ouabain-10.0
Homo sapiens, Enrichr library LINCS L1000 Chem Pert

Set type: genes differentially expressed after treatment with a drug or compound
Resource: https://clue.io/

Up-regulated or higher (76):
- BAZ2A (bromodomain adjacent to zinc finger domain 2A)
- KLF15 (KLF transcription factor 15)
- IL16 (interleukin 16)
- SFI1 (SFI1 centrin binding protein)
- FOXF1 (forkhead box F1)
- PPP2R5B (protein phosphatase 2 regulatory subunit B'beta)
- CDKN2A (cyclin dependent kinase inhibitor 2A)
- LPCAT4 (lysophosphatidylcholine acyltransferase 4)
- NOX4 (NADPH oxidase 4)
- NPM1 (nucleophosmin 1)
- GNAI3 (G protein subunit alpha i3)
- CBFA2T2 (CBFA2/RUNX1 partner transcriptional co-repressor 2)
- NTRK2 (neurotrophic receptor tyrosine kinase 2)
- CCKBR (cholecystokinin B receptor)
- LMO4 (LIM domain only 4)
- TAF1D (TATA-box binding protein associated factor, RNA polymerase I subunit D)
- TALDO1 (transaldolase 1)
- ADCK2 (aarF domain containing kinase 2)
- HAVCR1 (hepatitis A virus cellular receptor 1)
- GABRA6 (gamma-aminobutyric acid type A receptor subunit alpha6)
- DLAT (dihydrolipoamide S-acetyltransferase)
- FEN1 (flap structure-specific endonuclease 1)
- GMFB (glia maturation factor beta)
- SOX11 (SRY-box transcription factor 11)
- ZWILCH (zwilch kinetochore protein)
- NRXN3 (neurexin 3)
- ULBP1 (UL16 binding protein 1)
- SLC30A3 (solute carrier family 30 member 3)
- CEP72 (centrosomal protein 72)
- DPT (dermatopontin)
- ARHGEF16 (Rho guanine nucleotide exchange factor 16)
- FLJ42627 (uncharacterized LOC645644)
- GNA15 (G protein subunit alpha 15)
- GLUL (glutamate-ammonia ligase)
- PLEKHH3 (pleckstrin homology, MyTH4 and FERM domain containing H3)
- TP53BP1 (tumor protein p53 binding protein 1)
- BCAR3 (BCAR3 adaptor protein, NSP family member)
- EDA (ectodysplasin A)
- IGHM (immunoglobulin heavy constant mu)
- ARHGAP28 (Rho GTPase activating protein 28)
- PRCP (prolylcarboxypeptidase)
- HBB (hemoglobin subunit beta)
- ASAP2 (ArfGAP with SH3 domain, ankyrin repeat and PH domain 2)
- IL13RA1 (interleukin 13 receptor subunit alpha 1)
- AMPD1 (adenosine monophosphate deaminase 1)
- NPY (neuropeptide Y)
- TANC2 (tetratricopeptide repeat, ankyrin repeat and coiled-coil containing 2)
- IER3IP1 (immediate early response 3 interacting protein 1)
- ZC3H7B (zinc finger CCCH-type containing 7B)
- DTNA (dystrobrevin alpha)
- C11orf71 (chromosome 11 open reading frame 71)
- EPS8L1 (EPS8 signaling adaptor L1)
- BTD (biotinidase)
- PATJ (PATJ crumbs cell polarity complex component)
- TBC1D1 (TBC1 domain family member 1)
- XBP1 (X-box binding protein 1)
- CILP (cartilage intermediate layer protein)
- ZWINT (ZW10 interacting kinetochore protein)
- COX7A2 (cytochrome c oxidase subunit 7A2)
- COPS7B (COP9 signalosome subunit 7B)
- STUM (stum, mechanosensory transduction mediator homolog)
- BMP3 (bone morphogenetic protein 3)
- POU3F2 (POU class 3 homeobox 2)
- KIF5C (kinesin family member 5C)
- DCAF11 (DDB1 and CUL4 associated factor 11)
- NPTN (neuroplastin)
- C1QB (complement C1q B chain)
- ZNF821 (zinc finger protein 821)
- CETN1 (centrin 1)
- PAGR1 (PAXIP1 associated glutamate rich protein 1)
- IL22RA1 (interleukin 22 receptor subunit alpha 1)
- TCF12 (transcription factor 12)
- NPHS1 (NPHS1 adhesion molecule, nephrin)
- GGCX (gamma-glutamyl carboxylase)
- NAXD (NAD(P)HX dehydratase)
- AMDHD2 (amidohydrolase domain containing 2)

Down-regulated or lower (61):
IFT74 COL4A1 ADAMTS9 CD84 CREB1 BAIAP2 TGFB3 DENND3 APOC4 ASGR2 SORBS3 GZMK EML3 PHGDH NPEPL1 LYRM1 CYLD DTNA SKIC2 ATP6V0C GABRP IDH2 AOX1 DKC1 HLA-DRA
APOBR CTSE ARL3 RAB27A BCLAF1 C2 CDK1 B4GALT1 HEMK1 CRY1 BRCA2 EPS8L1 MELK ZNF586 PAK6 HFE TFDP1 ENDOU EEF1D ACSBG1 CCL5 BCAT1 EGFR TMEM258 SMNDC1
CRY2 BIN1 OSBPL7 PIGB CAPG MYO9B TADA3 PSMB10 CENPC DDR1 ANGEL2
